Organism: Homo sapiens
Source: Harmonizome dataset CMAP Signatures of Differentially Expressed Genes for Small Molecules
Set type: small molecule perturbation
Association: gene-small molecule associations by differential expression of gene following small molecule perturbation
Measurement: gene expression by microarray

Increased expression (98):
- ACLY (ATP citrate lyase)
- AEN (apoptosis enhancing nuclease)
- ALKBH4 (alkB homolog 4, lysine demethylase)
- ASIC1 (acid sensing ion channel subunit 1)
- C17orf75 (chromosome 17 open reading frame 75)
- CASP1 (caspase 1)
- CCP110 (centriolar coiled-coil protein 110)
- CCPG1 (cell cycle progression 1)
- CD53 (CD53 molecule)
- CDS1 (CDP-diacylglycerol synthase 1)
- CELSR2 (cadherin EGF LAG seven-pass G-type receptor 2)
- CHRNA3 (cholinergic receptor nicotinic alpha 3 subunit)
- CIAO1 (cytosolic iron-sulfur assembly component 1)
- CPOX (coproporphyrinogen oxidase)
- CYP2C9 (cytochrome P450 family 2 subfamily C member 9)
- DHX8 (DEAH-box helicase 8)
- DNAJC3 (DnaJ heat shock protein family (Hsp40) member C3)
- E4F1 (E4F transcription factor 1)
- EGLN2 (egl-9 family hypoxia inducible factor 2)
- EIF2AK1 (eukaryotic translation initiation factor 2 alpha kinase 1)
- ERN2 (endoplasmic reticulum to nucleus signaling 2)
- FAM50B (family with sequence similarity 50 member B)
- FLJ42627 (uncharacterized LOC645644)
- FOSL2 (FOS like 2, AP-1 transcription factor subunit)
- FSCN1 (fascin actin-bundling protein 1)
- GJD2 (gap junction protein delta 2)
- GNAO1 (G protein subunit alpha o1)
- GPN3 (GPN-loop GTPase 3)
- GPR21 (G protein-coupled receptor 21)
- GTF2F2 (general transcription factor IIF subunit 2)
- H3C8 (H3 clustered histone 8)
- HCFC1 (host cell factor C1)
- HSPB6 (heat shock protein family B (small) member 6)
- IGKV1D-13 (immunoglobulin kappa variable 1D-13)
- INPP5D (inositol polyphosphate-5-phosphatase D)
- IQCK (IQ motif containing K)
- IRGQ (immunity related GTPase Q)
- ITSN1 (intersectin 1)
- KBTBD11 (kelch repeat and BTB domain containing 11)
- KCTD15 (potassium channel tetramerization domain containing 15)
- KLF12 (KLF transcription factor 12)
- KPTN (kaptin, actin binding protein)
- KRABD4 (KRAB domain containing 4)
- KRR1 (KRR1 small subunit processome component)
- LETM1 (leucine zipper and EF-hand containing transmembrane protein 1)
- LPAR2 (lysophosphatidic acid receptor 2)
- LRIG2 (leucine rich repeats and immunoglobulin like domains 2)
- MAGT1 (magnesium transporter 1)
- MAPK10 (mitogen-activated protein kinase 10)
- MICALL2 (MICAL like 2)
- MINDY3 (MINDY lysine 48 deubiquitinase 3)
- MST1 (macrophage stimulating 1)
- NCSTN (nicastrin)
- NLE1 (notchless homolog 1)
- NPAP1 (nuclear pore associated protein 1)
- NRSN2 (neurensin 2)
- NUMB (NUMB endocytic adaptor protein)
- OSBPL10 (oxysterol binding protein like 10)
- PATZ1 (POZ/BTB and AT hook containing zinc finger 1)
- PELP1 (proline, glutamate and leucine rich protein 1)
- PLD2 (phospholipase D2)
- POLR3D (RNA polymerase III subunit D)
- PRRC2B (proline rich coiled-coil 2B)
- PSG9 (pregnancy specific beta-1-glycoprotein 9)
- PTP4A1 (protein tyrosine phosphatase 4A1)
- RARG (retinoic acid receptor gamma)
- RNF39 (ring finger protein 39)
- RP2 (RP2 activator of ARL3 GTPase)
- RPRD1A (regulation of nuclear pre-mRNA domain containing 1A)
- RPS3A (ribosomal protein S3A)
- SAMHD1 (SAM and HD domain containing deoxynucleoside triphosphate triphosphohydrolase 1)
- SEC23A (SEC23 homolog A, COPII component)
- SEC23B (SEC23 homolog B, COPII component)
- SEMA3C (semaphorin 3C)
- SFTPB (surfactant protein B)
- SLC17A9 (solute carrier family 17 member 9)
- SLC25A16 (solute carrier family 25 member 16)
- SLC25A24 (solute carrier family 25 member 24)
- SMG5 (SMG5 nonsense mediated mRNA decay factor)
- SMURF1 (SMAD specific E3 ubiquitin protein ligase 1)
- SOD2 (superoxide dismutase 2)
- STX2 (syntaxin 2)
- SUPT6H (SPT6 homolog, histone chaperone and transcription elongation factor)
- TARBP1 (tRNA guanosine 2 -O-methyltransferase TARBP1)
- TCAF1 (TRPM8 channel associated factor 1)
- TCF3 (transcription factor 3)
- TFAP4 (transcription factor AP-4)
- TGFBI (transforming growth factor beta induced)
- THBS1 (thrombospondin 1)
- TPI1 (triosephosphate isomerase 1)
- TSKU (tsukushi, small leucine rich proteoglycan)
- UBE2D1 (ubiquitin conjugating enzyme E2 D1)
- UBL3 (ubiquitin like 3)
- UTRN (utrophin)
- VPS13D (vacuolar protein sorting 13 homolog D)
- ZC3H7B (zinc finger CCCH-type containing 7B)
- ZNF304 (zinc finger protein 304)
- ZNF426 (zinc finger protein 426)

Decreased expression (96):
ABTB2, ADCY6, AMBRA1, ANKRD10, ANTKMT, ANXA2P3, AP1G2, ARFGAP1, B4GALT2, BPHL, BRD7, C10orf88, CCNE1, CCNP, CCNT1, CEP85, CHKB, CHML, CTDNEP1, CTSK, DECR2, DESI1, DLL3, DYRK3, DYRK4,
ECHDC2, EFNA3, FIRRM, FPGS, FZD4, GALNT11, GPR27, GTPBP6, HPS6, IFI6, IL15RA, IL6, KIF13B, KIFC1, KRT34, LIAS, LZTR1, LZTS3, MAGEF1, MBIP, MGMT, MITF, MNAT1, MPC1, MT1HL1,
MTHFD2L, NACC2, NLRX1, NMNAT2, NOCT, NPM3, NUPR1, NVL, NXPH4, P3H4, PADI1, PAQR3, PCGF1, PDK2, PGM3, PIMREG, PLEKHO2, POLD1, PPP4C, PSG4, PYGB, RANBP17, RCOR3, RIPK1, RIT1,
RNF123, RPL39L, SCAMP5, SCNM1, SCO2, SGTA, SH3GL1, SLC30A1, SLC39A1, SLC39A7, SNX15, SPDL1, SREBF1, SSR3, SURF2, TCTN2, TSPAN32, TWSG1, VPS33A, WDR13, ZNF394

Gene set: captopril-1907
